# VU-0413247-1

Organism: Homo sapiens
Source: Enrichr library LINCS L1000 Chem Pert Consensus Sigs
Set type: genes differentially expressed after treatment with a drug or compound
Resource: https://maayanlab.cloud/sigcom-lincs/#/Download

Up-regulated or higher (245):
TM7SF2, DKK1, PNMA2, SGK1, DNAJA3, RASSF2, STX3, DAB2, SUPV3L1, INSIG1, IFIT1, MTUS1, TBX3, KLK8, IFI44L, PLEKHM1, NRCAM, NOVA1, VPS4B, PGC, ATP6V1D, TCN1, IL17RB, CHGB, CAVIN2,
AIM2, LPL, CD163, MARCKS, SLC16A4, GALNT6, CELSR2, TSPAN8, AFTPH, NPL, KCNK3, STAR, ST6GALNAC5, RBPMS, GCH1, HOPX, FLRT3, IGF2BP3, OSMR, ADAMTS1, JADE3, RELN, CCNG2, ANK2, ALDH1A1,
RDX, OLFM1, CITED2, ZDHHC11, ABLIM1, NFATC3, ADGRG6, ACLY, BANK1, OSBPL10, RGS13, MYCN, ME1, DCLK1, TESC, WSB1, CALCRL, ZFYVE26, CPB1, ZHX2, NR2F2, PDZK1, TXNIP, NSG1, NTRK2,
IFI27, TFF1, F5, ADH1B, DCN, ABLIM3, DHCR7, ADRA2A, TLE4, ACKR4, TBC1D9, RRAS2, ZNF589, PDZD2, SRRM2, PELI1, DHCR24, ALOX15B, RPRD2, RNASE1, ATP8A1, DNAJC12, CGA, PEG3, OGN,
MEIS1, JUND, GNG11, RASIP1, MGLL, CPA3, AZGP1, BASP1, FMO1, NPY1R, FEM1B, LYVE1, ALDOC, HS3ST1, EPB41L3, FRMD4B, HTR2B, BZW2, CARD10, UCP2, BST2, SIGLEC1, GASK1B, OXTR, ALDH7A1,
CD36, ARHGEF3, ACADVL, FOLR1, C7, LPIN1, KLK11, PRUNE2, ARID4B, RUFY3, PLXNC1, PPP1R3C, ZNF185, SIDT2, NSDHL, TOB2, DAPK1, BEX3, PPP1R13B, CDS1, ARHGAP29, L1CAM, HNRNPH1, HMGCS1, REEP1,
HPSE, FBN1, VSIG4, MAP7, RET, LRP2, KAZN, CFD, OPHN1, TM4SF1, CLU, PDZK1IP1, DMXL2, PLIN1, KLK10, IFI44, SCGB1D2, MAPT, LY6E, PAN2, DLK1, RERE, ADIPOQ, FABP4, CPE,
KIAA0753, CRCT1, SCD, MARCKSL1, SULT1C2, SCGB2A2, CAMK2N1, GAS1, PDLIM5, MAMLD1, TSPAN13, RND3, MSMO1, CDC42EP4, SELENOP, RHOBTB1, AGR2, AKAP12, HOXC6, OAS1, RPS6KA2, PRKAR2B, MS4A1, KLK5, GREB1,
MGP, IFI6, TBC1D9B, COLEC12, MFNG, CYP51A1, MLPH, ANXA3, DDIT4, PDGFRL, SEMA6A, DAAM1, CALD1, DOCK9, HSPB8, SNX11, PBX1, GAL, IFIT3, SRPX, MX2, MCTP1, CCNL2, AQP1, SERPINB2,
MS4A4A, MTCL1, VNN1, ZBTB20, SCD5, GPC3, MANSC1, TLR4, HSD17B7, PPP1R9A, INPP4B, HBP1, AMIGO2, STEAP4, TPCN1, SPARCL1, SFRP4, SCGB2A1, GSTA1, SQLE

Down-regulated or lower (247):
MOXD1, CDX1, CNN1, FLT3, GSR, EPHB2, ACOT9, ANXA1, CFHR4, ADORA2B, CFAP20, POLR2K, RPP38, FAM171A1, MMP9, PLGRKT, DSP, RAP1B, CXCL8, AKR1B10, HSPA2, TPM2, SUMO3, KRT5, COX6C,
MPO, DKK4, FCGBP, GCLC, TXNDC9, CDC45, TGM2, PENK, COL11A1, GRK2, MS4A12, MMP11, CLEC11A, OLFM4, HNRNPL, PALLD, UQCRC1, VOPP1, VDR, SLC25A15, SERPINF1, PLPPR1, GFAP, CDCA4, AGPAT5,
YWHAH, RCAN1, KRT19, VEGFA, A2M, KRAS, SATB2, MIS18A, PLSCR3, BMP4, ATG3, ZIC1, HIGD1A, COL5A2, CLCA1, C8B, FECH, RADX, AREG, IL10RB, CHST11, HEY1, CHST2, CXADR, UBR7,
DEFB1, IGLL1, SAT1, ATP1B3, RGS20, GGH, ID3, TMEM38B, GLRX5, BPGM, HSD11B1, ZG16, TPST2, COL6A2, ACOX2, RPA3, PSMB8, MAP2K6, HAPLN1, S100A7, FABP1, EFHD1, CP, ZDHHC24, SNX3,
PROM1, ITM2C, GLT8D1, DEFA6, UBAC1, PLPP3, NDUFV1, CAPN2, B4GALT6, PRPF4, LRRFIP1, IL2RG, CDH1, INHBA, CD99, MMP10, MICAL2, FXYD5, TGFBI, ATP6V0E2, IDH2, BTG3, VRK1, RGCC, PPP2R5E,
ANAPC15, ACVR2A, SLC4A1, KCNF1, HMMR, CD9, IL7R, JMJD6, NPRL2, CRLF1, LRRC59, RAB25, TOMM20, SMYD2, ADH1C, GOT1, HSD11B2, ODC1, RBMX, STK38L, GJA1, MT1M, CTSZ, PPT1, G0S2,
GPX2, CDK6, FERMT1, SLC20A1, CIB1, EIF1AY, WNT5B, MUC2, PIH1D1, UGT2B17, HTRA1, MXRA8, PFKL, TFRC, NOX1, EMP3, TNFRSF10B, S100A8, SDC1, SLC2A3, PRKRA, COL6A1, CREB3L1, IPO13, ADA,
PAMR1, COG7, AP2B1, TUBB, GPI, S100A9, SMAGP, MUC4, CD69, STUB1, ADO, ADD3, KRT18, BHMT2, PLAUR, DNTT, TBC1D1, SV2A, SELENOW, XPO7, FKBP11, ACSF2, MXRA7, PFKP, WFDC2,
FOXG1, KRT20, HOXD10, FGFR3, BPIFA1, MRC2, CTSB, HOXA10, TOR1A, MZB1, XYLT1, UBE2E3, TSPAN7, LAMC2, LGALS3, EFCAB11, CEACAM6, CH25H, GPM6B, EIF4E2, MET, UGDH, LGALS1, SALL1, PSMB9,
NELL2, XPNPEP1, EDN3, GPR183, BMP5, EYA2, S100A2, SERPINA7, CA2, STEAP3, RBKS, AZIN1, PER2, HAMP, AZU1, SUPT3H, LITAF, S100A10, PFN2, PTPRE, PAK1, AOC1
